SLC35A3
Homo sapiens, CM4AI KOLF21J CRISPRi Gene Perturbation Atlas, Harmonizome

Up-regulated genes (219):
INSYN1, ZNF185, DUSP28, COX7A2, GABRD, P2RX3, SLC25A34, CRHR1, MT1G, LIME1, SELE, ZMYND15, CFAP299, MZT2B, TMEM139, C12orf42, NRIP2, PAX6, CARD18, C17orf100, RAPSN, CCNI2, SUCO, SLC17A8, GREP1,
CXorf58, TMPRSS12, PRR7, GDPD3, H1-6, UBE2U, SLC5A2, TOPAZ1, IDUA, CCDC163, SEPTIN14, SIK3, EIF3M, CRLF2, RPL22, ZNF285, KLHL5, RASGEF1B, TBX3, GML, SCP2, NSD1, SLC43A1, CLNK, PRSS21,
PRDM1, THG1L, MAB21L3, MPZL2, TMEM61, BTNL2, HSD3B7, PLEKHA7, COL8A2, CD226, SPTBN5, PCDHB10, ANGPTL7, PDZRN3, AZGP1, APBB3, SIRAL1, ERVW-1, PACRG, OR10AG1, ATP6V0D2, ZNF735, IGFL4, THTPA, SLC35E4,
OXT, GLYAT, TCN1, TMEM176A, SAMD11, AVPR2, LYL1, ZNF853, SPHK1, FGF21, TNFRSF4, SLC22A7, MAGED4, LOC124903372, GOLGA6L4, SULT2A1, SNX20, AADAC, C2CD4D, PLA1A, PVRIG, PRSS33, CCDC17, SPATA4, SLC35F2,
PROK2, WASF2, ATP1B3, CDCA2, OLFM3, NBPF8, GMPR, HES7, RNF222, PPP2R5B, ACSL6, CARD6, DES, HSPA1L, KDM6B, PAPOLB, ACAD8, ACP4, KCNE4, PSCA, PIK3R6, AGR2, ESPNL, PLA2G10, ST6GALNAC2,
CCDC78, ADORA1, DCLK1, H3C12, IL4I1, TMEM117, SLC44A4, RGS9BP, AMN, BTK, AADACL3, TNFRSF14, AOC1, MFF, TTLL13, POMC, ZNF512B, RBP4, STEAP4, FBP2, SLC36A3, ANK1, SAMD7, CCR6, EVPL,
SDR9C7, LRRC26, C22orf31, KHDC1L, MEIOB, PRB3, OR9H1, EFCAB12, TAS2R30, LCN10, MYO16, TEKT5, NFE2, DNAH6, IDI2, HUS1B, TMIGD3, LIM2, GRIN2C, OCM2, LRRC25, ABI3, PRPF38A, MFAP4, DCAF12L2,
CD70, NTRK1, FNDC11, TACSTD2, KLK6, PLCL1, WNK2, FLACC1, WWC1, ADRA1D, AKAP3, NUP58, EFEMP2, COG7, SLC2A7, MSANTD1, SPRR2F, CHAD, POLR2J2, NKPD1, SLC60A1, RAB18, PCDHAC2, HLA-DRB5, FAM43B,
FAM163A, DIPK2A, GALNTL5, RASL11A, SCARA5, ADAM12, DCAF12L1, MLC1, CLDN2, KCNJ15, THSD8, KCNJ12, PNLIPRP3, CNGB1, NSG2, FAM20C, AMIGO1, PTCRA, MFNG
